Organism: Homo sapiens
Source: Enrichr library LINCS L1000 Chem Pert
Set type: genes differentially expressed after treatment with a drug or compound
Resource: https://clue.io/

Up-regulated or higher (43):
ACP5, ADH5, AFF3, APAF1, ARFGAP2, ASAP3, ATP2A3, BHMT2, CAPRIN1, CD6, CNTFR, CORO1A, CSF1, CTDSPL, CYBB, DRD1, EHD2, FBXL6, FLNA, FMR1, FZD1, GAPVD1, HBEGF, HNRNPR, IDS,
IFT122, IGFBP1, KATNA1, KCNK7, LMO4, MAPKBP1, MBNL1, NPHP4, NUCB2, PLEKHH3, PLSCR3, PRDM16, RAD51C, SEC63, SNX11, TRIM13, VPS26C, ZNF79

Down-regulated or lower (72):
ADAM11, ADAM5, AOX1, APEH, ARHGAP35, ASAP2, ASRGL1, ATP9A, BBS7, BCLAF1, BEX4, BSPRY, CAT, CCDC22, CD320, CDC14B, CDC40, CDK1, CEP104, CIAO3, COPS7B, COPS8, CTAG2, DBH, DDX27,
DEGS1, DTX2, EDN1, EID1, ELAVL1, EN1, ENPP1, FRZB, GABRP, GPLD1, HBB, HLA-DMA, HNRNPA3, IFI44L, IGFALS, JUN, KCNJ16, KDM4B, L1CAM, L1TD1, LDLRAP1, LHFPL6, LINC01565, LMAN1, LOC220594,
LRP3, MFNG, MLX, MRPL24, NPAS1, NREP, OTUB1, PAK6, PEA15, PHC1, PPP1R14B, PRC1, PRDM1, STAT5B, TCF3, TICAM1, TM9SF1, WASF3, XK, XPNPEP2, ZNF148, ZNF318

Set: CPC017 PHH 24H-pkc-412-10.0
